# GPR61 knockdown 96h HA1E

Organism: Homo sapiens
Source: Enrichr library L1000 Kinase and GPCR Perturbations
Set type: genes differentially expressed after knockdown, knockout, mutation or overexpression of the named gene
Resource: https://clue.io/

Up-regulated or higher (300):
ABCC9, ACADSB, ACAN, ACTG1, ACTR3B, ACYP2, ADAM30, ADGRB2, AGAP2, AGGF1, AICDA, AK1, ALPL, ANGEL1, ANGPT4, APOBR, ART4, ASPHD1, ATP2A1, ATP2B3, AVP, AVPR1A, B3GALT1, BABAM1, BECN1,
BET1L, BRCA2, BRINP3, C11orf21, C11orf71, C13ORF41, CAB39L, CACNA1S, CALD1, CAPN15, CARD8, CASQ1, CASQ2, CBL, CBX8, CCDC121, CCDC22, CCDC28A, CCDC40, CD180, CDC25C, CDC7, CDH18, CDK13, CELA3A,
CELSR1, COBLL1, COLEC10, COMMD8, COQ9, CORO1B, COX7A2L, COXFA4, CRYBB2P1, CSRP3, CTNNA1, CUL3, CXCR4, CYB5B, CYP2A13, CYP4F8, DAGLA, DCTN6, DDX31, DEFB126, DLGAP1, DOP1B, DTNA, E2F1, EDRF1,
EEA1, EEF1G, ELAVL3, ELP4, ENTPD5, EPCIP, ESRRA, FABP2, FAF1, FAM90A1, FARS2, FGF22, FHOD1, FIRRM, FLJ11710, FOXG1, GABARAPL2, GABRB1, GAPDH, GART, GATA2, GFOD1, GLRA1, GOLGA8G, GPR137,
GRIK3, GRM4, GRM8, HOOK1, HTR1B, HTR6, IAPP, ICE1, IFI30, IFNA6, IKBKB, INHA, INTS1, INTS3, INVS, IQCK, ISG20L2, ISOC1, ITGA2B, ITIH3, KATNIP, KCNK13, KIAA0087, KIF4A, KLRF1,
KREMEN2, KRT12, KRT8P12, LANCL1, LCMT2, LIMK2, LINC00574, LINC02249, LOC100130331, LOC100131532, LOC100294145, LOC441204, LOC79999, LPAL2, LRAT, LRRC23, LRRC37BP1, LRRN2, MAFF, MAP3K9, MAPK4, MAU2, MDM2, MEAK7, MGAT4A,
MIA3, MIEF1, MMP20, MRPL22, MRPL39, MRPS15, MSH3, MTMR8, MUM1, MYCL, MYH1, MYH7, MYOZ1, N4BP3, NBR1, NDUFAF4, NDUFB6, NEU3, NEUROG3, NFKB2, NFKBIE, NIN, NOVA2, NOX3, NPTXR,
NR1H4, NR5A1, NR5A2, NRAP, NUDT6, NUP85, OR3A3, OR6A2, OR7E24, PAOX, PART1, PDGFB, PECR, PFN1, PIGO, PLEKHG3, POFUT2, POLR1C, PPP1R3A, PPP2R2B, PPP2R5D, PPP3CA, PRKCH, PRKCQ, PRMT7,
PRUNE1, PSPN, PTGER2, PVT1, QARS, QPCTL, RAD51, RASIP1, RELA, RFC3, RGP1, RHBDL1, ROBO4, RORC, RPAP1, RPL13A, RPL19, RPL23AP7, RPL7A, RPLP0, RPS10, RPS15, RPS18, RPS19, RPS24,
RPS4X, RPS6, RUVBL1, RXRB, SAMD14, SARDH, SART1, SAXO6, SCLY, SEC14L3, SEMA3E, SERF2, SGSM3, SH2D1A, SHANK1, SHBG, SKA1, SLAMF8, SLC27A5, SLC2A10, SLC38A1, SLC49A3, SLCO1C1, SMAD6, SMARCAL1,
SMG6, SMYD5, SNX1, SOCS1, SOX21, SURF1, SV2C, SYNPO2L, TAF12, TAF4, TAF7L, TBC1D22A, TBX2, TCTA, TEKT2, TEX13B, TGFBR1, THAP11, TIGD6, TKFC, TLL2, TMA16, TMEM143, TMEM160, TMEM238L,
TMEM53, TNNT2, TRDN, TRIM15, TRIM48, TRIP13, UBE3A, USP49, VENTX, WDR45, WDR59, WDR73, WDR91, WFDC8, WNK1, WRNIP1, YIPF4, ZFP30, ZMIZ1, ZMYM1, ZNF205-AS1, ZNF33B, ZNF614, ZNF696, ZNF79

Down-regulated or lower (300):
ABI2, ACADVL, ACAP1, ACVR1B, ADAM23, ADAM5, ADGRE3, ADRA1A, AHCYL1, AKIRIN2-AS1, ANXA13, ASAP3, ATF7IP, ATP2C1, ATP9A, AURKC, AVPR2, BACH1, BAIAP2L2, BAZ2A, BEND5, BEST1, BMPR1B, BRINP1, BTNL8,
CACNA1G, CALML4, CAND2, CAPN10, CASR, CBLB, CC2D1A, CCNB1, CCNJ, CDH15, CDK5R1, CELF1, CFAP410, CFLAR, CHD7, CHIA, CHMP1A, CHRNA3, CLDN18, CNTLN, COASY, COLEC11, COX17, CPLANE2, CRCP,
CRYGC, CSNK1G1, CST8, CTNNA3, CUL5, CWH43, CXCR2, DBR1, DGCR5, DIO3, DLX6, DNAAF8, DNAJC11, DOP1A, DST, EDA2R, EFHC1, EHMT2, EIF4H, ERC2-IT1, ERG28, ERICH1, ERN2, ERP44, EVC,
EVX1, EWSR1, FAM13C, FAM50A, FDFT1, FGF16, FGF6, FH, FKBP9, FNTB, FOXD2, FOXJ2, FOXN1, FOXP3, GAB2, GABRA6, GAREM1, GATAD1, GCGR, GEMIN7, GID4, GLI1, GLUL, GP9, GPX2,
GREB1, H3-3B, HDHD3, HECTD4, HEPH, HIPK3, HOXA6, HPSE2, HRH2, HRH3, HTR1A, IFNA2, IFNA7, IFNAR2, IGHG1, IL4, INHBA, ITGB1BP1, IVL, JAK2, JPT2, JUN, KCNA3, KCND3, KCNH4,
KCNJ13, KCNK7, KDM4B, KIAA1654, KLF6, KRT33B, KRT84, KRTAP5-9, LARGE1, LAX1, LBR, LCOR, LDAH, LDLR, LETM1, LINC00312, LIPC, LLGL1, LMTK2, LOC100131510, LOC399904, LOC730227, LRP10, LRP12, LRP2BP,
MAGEC2, MAP2K6, MAP3K10, MAP3K19, MAP6D1, MAPK13, MCF2L2, MED13, MRPL4, MT4, MTMR2, MUC1, MVB12B, MYH15, MYOD1, N4BP2L1, N4BP2L2-IT2, NABP1, NADK, NLK, NPHP1, NPVF, NR2C1, NR6A1, NRF1,
NRG2, NSD3, OR10C1, OR10H2, OR1D2, OR7E47P, PACC1, PADI4, PAPPA2, PARD6A, PARVA, PCDHA10, PCDHGA9, PDE1C, PELI2, PGAP1, PGGHG, PHAF1, PHKA2, PIERCE1, PIK3CB, PIK3CG, PILRA, PKD2, PKD2L1,
PLA2G15, PLA2R1, POU6F1, PPIEL, PPP1CB, PPP2R3B, PPP4R1, PRDM1, PRDM2, PRR14L, PRSS1, PRX, PSEN2, PSG4, PSMD4, PSORS1C1, PTPRJ, PTPRS, RAB3IL1, RABL6, RAMP3, RAPGEFL1, RARS2, RAX, RBM26,
RCOR3, RDH16, RFC2, RGS6, RHO, RPA4, RPGR, RPL30, RPL39, RPS20, RSRC2, RUNX2, RXFP3, SAA3P, SCAMP1, SCUBE3, SDF2, SENP7, SEPTIN2, SERPINB10, SIRT4, SLC14A1, SLC14A2, SLC17A6, SLC19A1,
SLC2A11, SLC38A12, SLC5A5, SLC66A1, SLC8A1, SNX6, SOX3, SST, SULF1, SYK, TERF2IP, TEX11, TEX28, THSD7A, TLR4, TMBIM4, TMEM185B, TOM1, TP53TG5, TRAF3IP2, TRIM62, TRPM6, TSC22D2, TSPAN32, TSPY1,
TSSK1B, UBE2M, UGGT2, UTY, VEZF1, WDR48, XCR1, ZAP70, ZDHHC7, ZDHHC8BP, ZNF208, ZNF264, ZNF329, ZNF358, ZNF419, ZNF430, ZNF528, ZNF544, ZNF606, ZNF692, ZNF778, ZNF8, ZP2, ZRSR2, ZWINT
